Gene list: Finasteride-25 mg/kg in Corn Oil-Rat-Liver-3d
Species: Rattus norvegicus
Database: Enrichr library DrugMatrix
Set type: genes differentially expressed in rat or human cells and tissues after a compound
Resource: https://ntp.niehs.nih.gov/drugmatrix/

Up-regulated or higher (298):
Aadac, Abcb11, Abcb6, Abcc6, Abhd14b, Acaa2, Acad8, Acadm, Acox2, Acp3, Acsl4, Adi1, Adora1, Adra2b, Adss2, Agxt2, Akr1a1, Akr1c3, Akr1d1, Akr7a3, Alb, Amacr, Apoa1, Tat, Atp5mc1,
Atp5mc3, Baat, Babam2, Bcas2, Bckdhb, Bet1, Bkgd, Bsg, Bzw1, C13h1orf115, C17h6orf62-ps1, C18h18orf32, C1h11orf58, C1qa, C4bpa, Cbr4, Ccdc47, Ccs, Cd14, Cd302, Cdh17, Cdo1, Cela1, Ces1c, Ciao2a,
Cisd1, Cldn3, Cmbl, Cmpk1, Copb2, Cops9, Cox14, Cpb2, Cpq, Cpt1a, Crem, Crym, Csad, Csrp1, Cth, Ctsc, Cxcl9, Cyb5a, Cycs, Cyp2a2, Cyp2c11, Cyp2c22, Cyp3a18, Cyp3a23-3a1, Dctpp1,
Dcxr, Ddc, Ddx1, Dhtkd1, Dio1, Dnajc12, Dnajc15, Dnase1l3, Uox, Dram2, Echs1, Eif2s1, Enpp2, Ephx1, Erp29, Fabp7, Fahd2a, Fgb, Fkbp11, Fkbp1a, Fmo1, G0s2, Gamt, Gc, Gdi2,
Gemin6, Ghr, Glyatl2, Gnmt, Golga7, Grpel1, Gsta2, Gstm1, Gstt3, Haao, Hadh, Hao2, Herpud1, Higd2a, Hikeshi, Hoga1, Hp, Hprt1, HSD3B, Hsd3b7, Hspb8, Htra1, Insig2, Isca2, Itih3,
Itm2c, Kansl1l, Kat2b, Khk, Pnp, Kynu, Lamtor1, Lcat, Ldha, Ldhal1, Ldhd, LOC302085, Lrp1, Lrp11, Mal2, Maob, Map2k5, Mat1a, Mbl1, Mcee, Mgst1, Micos10, Mpc1, Mpst, Mrfap1,
Mrpl15, Mrpl16, Mrpl17, Mrpl41, Mrps11, Mrps16, Mrps25, Mrps33, Msrb1, Mtch2, Myd88, Naxe, Ndufa10l1, Ndufa5, Ndufaf8, Ndufb11, Ndufb8, Nedd4, Nedd8, Nipsnap1, Nnt, Npm1, Nr2f6, Nrep, Orm1,
Oxa1l, P4hb, Pah, Pbld1, Pck1, Pdia3, Pdia4, Pemt, Pfdn1, Pfkfb1, Pgrmc1, Pkig, Plg, Pmvk, Pnrc2, Pold4, Polr2i, Ppa1, Ppp1cc, Ppp2r1b, Prdx1, Prdx2, Prdx4, Prkd3, Proc,
Prph, Prpsap2, Psma1, Psma2, Psma6, Psmb3, Psmb7, Psmc1, Psme1, Rab11a, Rab38, Rarres2, Rdh10, Rdh16, Rnf5, Rnls, Rpl39, Rpl6, Rps10, Rps19, Rps20, Rraga, Samm50, Sar1b, Scp2,
Sdf2l1, Sdhb, Sec11c, Sec22b, Selenop, Sephs1, Serf2, Serp1, Serpina3m, Serpina3n, Serpind1, Shmt2, Sigmar1, Slc10a1, Slc16a1, Slc22a7, Slc25a3, Slc25a33, Slc27a2, Slc2a2, Slc37a4, Smim14, Sod2, Sparc, Spcs3,
Spp2, Srsf5, Ssr2, Stac3, Stbd1, Stmp1, Sult1b1, SULT1C1, Sult1e1, Tacr1, Tbca, Timm13, Timm21, Timm23, Tmbim6, Tmed2, Tmem126a, Tmem14c, Tmem176a, Tmem205, Tmem256, Tmem50a, Tmem97, Tmt1a, Tor1a,
Tprg1l, Tram1, Trappc6a, Trir, Tsc22d1, Tsku, Tspan12, Tst, Ttn, Tuba1b, Txn1, Txnip, Ubl4a, Ugdh, Ugt2b15, Uqcc2, Uso1, Vps25, Vps29, Vtn, Yipf1, Ypel3, Ywhah

Down-regulated or lower (302):
Aadat, Abhd2, Abi1, Acaa1b, Acly, Acox1, Acss2, Adh1c, Adora3, Adtrp, Ahcy, Akap17a, Akr1c14, Alcam, Aldh3a2, Aldh6a1, Ang, Ankrd13c, Apcs, Apoa2, Apoa5, Apoc1, Apoe, Arg1, Arhgef3,
As3mt, Asgr1, Aspg, Atf3, Atg101, Atp2b1, Atp5f1a, Atp5f1c, Atp5pb, Atp6v1c1, Avpr1a, Bag3, Bola1, Btg2, C1qc, C2, C3, C4bpb, C5l1, C9, Ca3, Calm2, Camk1, Canx, Carhsp1,
Cavin3, Ccdc80, Ccl6, Cd74, Cdc50a, Cdh1, Cdip1, CES5, Cfap20, Chst10, Cideb, Clta, Cnot8, Comt, Cops4, Copz1, Cox5a, Cp, Cpne3, Crat, Crb3, Ctsf, Ctsl, Cul3, Cxcl12,
Cxxc5, Cyp1a2, Cyp2c6, Cyp2e1, Cyp51, Cyp7a1, Ddhd1, Ddx6, Dgat2, Dpp4, Dpys, Dyrk2, Ebp, Ece1, Eci3, Eef1b2, Eef2, Egfr, Ehhadh, Ei24, Enpp3, Esd, Etfb, F10, F5,
Faap24, Fabp1, Fads1, Fads2, Fasn, Fbp1, Fetub, Fgfr2, Fmo5, Fos, Fth1, Fyttd1, G6pc1, Gabarap, Galnt2, Gbe1, Gck, Gckr, Gda, Gdf15, Gk, Glmp, Glod4, Glod5, Glul,
Gne, Gnpnat1, Gsta3, Hmg20b, Hmga2, Hmgcs1, Hmgn1, Hnrnpm, Hrg, Hsd17b2, Hsd17b6, Hspa5, Hspa8, Hspe1, Ibsp, Icam2, Id2, Ier2, Inhbe, Inpp5b, Ip6k1, Irf2bpl, Itih4, Kank1, Klf6,
Klf9, Kmo, Lhpp, Lipc, Lman1, LOC120101643, LOC120102456, Lrp6, Ltap1, Mag, Man1a1, Med1, Mgat3, Mlycd, Mmp2, Mpnd, Mrps35, Mrps5, Msmo1, Mtarc2, Mtdh, Mtx2, Mxd4, Napa, Ndufa3,
Ndufb10, Ndufb7, Nfib, Nlgn2, Nme1, Nme2, Notch2, Nptxr, Nr1h4, Nsdhl, Nsmaf, Ntmt1, Nudt4, Oaf, Os9, Osbpl9, Osgin1, Pabir1, Pacc1, Pcbp1, Pccb, Pcsk7, Pecr, Pgam1, Pgap2,
Pgap6, Pgcka1, Pgk1, Pgrmc2, Phb2, Pigr, Pklr, Plaat3, Plbd2, Plin3, Plpp3, Pon1, Pon2, Popdc2, Prelid1, Prlr, Prodh2, Psma5, Psmb4, Psmd2, Pts, Pxmp2, Pyroxd2, Qki, Rab5if,
Rbbp7, Rbis, Rbp1, Reep6, Retsat, RGD1309362, RGD1564906, RGD1565157, Rnase4, Rnaset2, Rnf130, Rpl12, Rpl29, Rpl32, Rps17, Rps3a, Rps8, Rpsa, Rrbp1, Rtcb, Sarnp, Sat2, Sc5d, Secisbp2l, Serpina10,
Serpina3c, Serping1, Sert1, Sgta, Slc25a20, Slc25a25, Slc25a30, Slco2b1, Smad5, Smpd1, Snrnp25, Snw1, Sod1, Son, Sptbn1, Srd5a1, Srrm2, Srsf11, Stard10, Stat3, Stt3b, Sult2a1, Sypl1, Syvn1, Tars1,
Tcp1, Tgoln2, Thnsl2, Timm10, Tln2, Tmem11, Tmem135, Tpcn1, Tpt1, Tsen34, Tubb4b, Ube2g2, Ubl3, UGT1A6, Unc5a, Uqcrh, Use1, Vdac3, Vegfa, Vkorc1, Wbp1l, Wbp2, Ybx1, Zbtb7a, Zfand6,
Zfhx4, Zfp36l1
